ID4
Homo sapiens, Harmonizome dataset LINCS L1000 CMAP CRISPR Knockout Consensus Signatures

inhibitor of DNA binding 4, dominant negative helix-loop-helix protein. This gene encodes a member of the inhibitor of DNA binding (ID) protein family. These proteins are basic helix-loop-helix transcription factors which can act as tumor suppressors but lack DNA binding activity. Consequently, the activity of the encoded protein depends on the protein binding partner. [provided by RefSeq, Dec 2011] (NCBI Entrez Gene Database, 3400)

Link: https://ncbi.nlm.nih.gov/gene/3400
Set type: gene perturbation
Association: gene-gene associations by differential expression of gene A following perturbation of gene B
Measurement: gene expression by L1000 assay

Increased expression (250):
POLE2, PLK1, GSTM3, PCK1, NPY1R, TXNDC9, C7, XPO7, FABP1, CKS1B, ARID4A, ADO, CCNA2, TMSB15A, RPA3, PXMP2, SNAP25, PRKAR2B, SSBP2, CRIP2, SPTSSA, WWTR1, OIP5, HADHA, BIRC5,
PEX2, HMGB3, SKIC8, NUSAP1, CYTL1, RPRD1A, DCXR, MAD2L1, SPON1, COMMD8, ILF2, C1QBP, TCF21, LRRC17, RTN1, RCN2, GEMIN2, EPCAM, SST, PBK, CRYZ, ASH2L, ASRGL1, CDKN3, IGFBP5,
CCNB2, TRMT5, ATF1, LSM2, NDP, GGH, SLC26A2, KIF20A, AGPAT5, DCK, PRKRA, GINS2, APOB, CXCL12, CDC20, NREP, MED28, SDC2, CCK, NUDT21, CDC42, DLGAP5, DCTPP1, PEG3, TFDP1,
NCAPD3, CENPX, GCA, ASF1A, SIVA1, FRZB, DEK, RBBP4, ITGAE, TMEM126B, LSM6, PIMREG, CNOT8, RPS5, ITGB3BP, CASP2, BMP4, TSPAN7, CDCA4, NEK2, DPYD, PSMA6, CXCL14, ANPEP, SLC25A15,
CLU, SLC4A4, COMMD10, COPS4, ASF1B, TPX2, ISYNA1, CDCA3, PTGER3, PRIM1, PCLAF, TMEM38B, STOML2, SGCE, SDHAF3, STMN1, EAPP, SMYD2, PLEKHF2, PSME1, OLFM1, NR2F1, THYN1, EEF1E1, PTTG1,
CKS2, TAF9B, NXT1, AGT, CFI, NDUFB6, PLAT, ABHD10, IARS2, SLC26A3, MAT2B, MCM6, ECI2, LMO2, NUP37, MYH10, NPY, HBB, SFRP1, SAP30, PRDX2, ID1, PDCD10, ANP32E, MOCS2,
SEC23A, FBXO5, GPC3, PNO1, NEIL3, IL17RB, MGP, STEAP1, GINS1, B3GNT1, ASB13, ATG5, ARL6IP1, FASN, SPC25, UBE2E3, CDK1, ACTL6A, PLN, SRSF1, FAM216A, MDK, RLIG1, HPF1, ADD3,
H2AX, OAT, TIPRL, FGFR3, SETMAR, CPE, CD302, HMGB2, B3GALNT1, PDP1, SCRG1, TDP1, MRPL13, SKP1, CGRRF1, PPP3CB, LPAR1, IDH2, TMEM168, SLC5A6, TPGS2, CFH, HSPA13, HAPLN1, IGF2BP3,
TMX1, RNASEH2A, MAP2K6, ACAT2, CYBRD1, UBE2C, LBR, GULP1, ADH5, PPP2R3C, SEPHS1, NTS, PSMA3, TMEM165, PAK1IP1, HMMR, EFEMP1, SAR1B, CDKN2C, FANCG, SYBU, EXOC5, DDHD2, RUVBL1, COLEC11,
KLHL23, RELN, RMI1, NPTX1, SRSF7, TRPS1, HILPDA, POLR3K, SSR1, TMT1A, FBXO3, CHEK2, NHS, PPA2, CPVL, APIP, TCEAL1, HOXB2, DEPDC1, PRPF4, HNRNPL, PLPBP, STOM, IMPA2, GIMAP6

Decreased expression (249):
HSPB1, KRT14, SERPINB2, HSPA1A, TCN1, SERPINB5, HMOX1, TRIM29, SIK1, CDKN1A, DNAJB2, RELB, IRS2, S100P, PAN2, PDZK1IP1, KRT17, CRYAB, SRC, CA12, KRT6A, SQSTM1, CCN2, GPRC5A, TGFBI,
KRT5, DIPK1A, PERP, CD9, MVP, HSPA6, TNFAIP3, S100A11, ECM1, AK1, KRT7, SLC39A8, MMP7, CAPN3, IL1RN, CLTB, TUFT1, AHNAK2, FN1, COPS7A, RRBP1, LBH, KLK10, DST, SLC2A6,
QPCT, ASS1, JUNB, RRAGD, CXCL5, BIK, NEAT1, ATF3, TNIP1, S100A2, POU2AF1, YBX3, COL1A1, SPATA20, BCL3, IFI27, TIPARP, NUPR1, MAP7, FOSL2, CXCL8, PPP1R15A, MYH9, C1S, VEGFA,
KRT13, PPFIA1, MYO6, ZC3H12A, XIC, LAMC2, SPRR3, EPHA2, HSPA2, P4HA2, CD163, LAMB3, EGFL6, ABHD4, MUC5B, HSPB8, CST1, COL6A3, MLPH, USP47, EGR1, PKP1, GOLGB1, TRIP6, ACTA1,
GM2A, IGF2R, VAMP1, SOD2, PKD1P1, BASP1, KYNU, CSTB, INAVA, COL11A1, KLHL24, SMAD7, LYST, LSM5, KRT15, NPC1, LY6D, ABLIM1, EZR, TXLNA, CLTC, MICAL1, LRP4, SRD5A1, TNFAIP2,
LYPD3, RABAC1, CXCL3, MAFF, GAREM1, CEBPB, KLK11, TNNC1, TNFSF13, ACSL1, TFF1, SPRR1B, BTG2, SPON2, RND3, AKAP9, EMP1, ALDH3A1, ZYX, PMEPA1, DSC2, PXDC1, NCOR2, DSG3, SLC31A2,
RABEP2, COXFA4L2, GPR137B, CCL20, PPFIBP2, GPX2, FAM50A, GADD45B, TP63, BLNK, GADD45A, KLF2, MGLL, RRAGC, H2BC12, ATP9A, ABCA1, SULT1C2, CXCL1, TPP1, DAPK1, AIM2, MMP12, YTHDF1, MBL2,
CDK5RAP3, CARMIL1, COL7A1, PMP22, KRT6B, NPIPA1, KLF5, NAV2, BMP7, CYTH1, ERCC5, RHOB, GPNMB, SDCBP, RFTN1, S100A10, CUX1, LMNA, LTBR, DNMBP, GABARAPL1, TLK2, STK26, ADM, HLA-DQA1,
MET, GDF15, RHCG, GATAD1, C1QB, NPC2, KDM5A, ZMAT3, SMURF1, ACTN1, SCEL, MINK1, TMEM45A, LCN2, INHBA, TRIM16, KLF4, DUSP5, ARHGEF2, STAT6, MYO1E, IRF9, NDRG1, BAZ2B, ALDH3B1,
EEIG1, ATF7IP, C1QA, MYO5A, CEL, IL32, ACTN4, COL9A2, PDE4DIP, CLIP2, MED13, TGFB1I1, SERPINE1, ATP6V1D, DUSP4, TAOK3, TRAF3IP2, PLEKHA5, SWAP70, MAD1L1, CTSL, CLCA2, PLK2, KRT16
